Organism: Rattus norvegicus
Source: Enrichr library TG GATES 2020
Set type: genes differentially expressed in rat or human cells and tissues after a compound
Resource: https://toxico.nibiohn.go.jp/english/

Genes (112):
- Fgl1 (fibrinogen-like 1)
- Tnfrsf11b (TNF receptor superfamily member 11B)
- Fam89a (family with sequence similarity 89, member A)
- Nqo1 (NAD(P)H quinone dehydrogenase 1)
- Tob1 (transducer of ErbB-2.1)
- Ephx2 (epoxide hydrolase 2)
- Prim2 (DNA primase subunit 2)
- S100a8 (S100 calcium binding protein A8)
- Slc1a2 (solute carrier family 1 member 2)
- Nfia (nuclear factor I/A)
- Abcg2 (ATP binding cassette subfamily G member 2)
- Rtp3 (receptor (chemosensory) transporter protein 3)
- Mturn (maturin, neural progenitor differentiation regulator homolog)
- Akr1c1 (aldo-keto reductase family 1, member C1)
- Cxcl13 (C-X-C motif chemokine ligand 13)
- LOC102554695
- Kcnj8 (potassium inwardly-rectifying channel, subfamily J, member 8)
- Fndc3b (fibronectin type III domain containing 3B)
- Sema4a (semaphorin 4A)
- G0s2 (G0/G1switch 2)
- Apobec1 (apolipoprotein B mRNA editing enzyme catalytic subunit 1)
- Pcolce (procollagen C-endopeptidase enhancer)
- Gstm7 (glutathione S-transferase, mu 7)
- LOC102550606
- Dcn (decorin)
- Nr1d2 (nuclear receptor subfamily 1, group D, member 2)
- Sez6 (seizure related 6 homolog)
- Fchsd2 (FCH and double SH3 domains 2)
- Abhd15 (abhydrolase domain containing 15)
- Crem (cAMP responsive element modulator)
- Hemgn (hemogen)
- Zscan21 (zinc finger and SCAN domain containing 21)
- Krt79 (keratin 79)
- Hamp (hepcidin antimicrobial peptide)
- Gsta3 (glutathione S-transferase alpha 3)
- Dmgdh (dimethylglycine dehydrogenase)
- Gstt3 (glutathione S-transferase, theta 3)
- Wfdc21 (WAP four-disulfide core domain 21)
- Ccr1 (C-C motif chemokine receptor 1)
- Skil (SKI-like proto-oncogene)
- Reep1 (receptor accessory protein 1)
- Aldh1b1 (aldehyde dehydrogenase 1 family, member B1)
- Dact1 (dishevelled-binding antagonist of beta-catenin 1)
- Ppia (peptidylprolyl isomerase A)
- Usf2 (upstream transcription factor 2, c-fos interacting)
- Cavin3 (caveolae associated protein 3)
- Lyz2 (lysozyme 2)
- Psat1 (phosphoserine aminotransferase 1)
- Arpc4 (actin related protein 2/3 complex, subunit 4)
- Herpud1 (homocysteine inducible ER protein with ubiquitin like domain 1)
- Banp (Btg3 associated nuclear protein)
- Bcl2l1 (Bcl2-like 1)
- Thrsp (thyroid hormone responsive)
- Slc25a25 (solute carrier family 25 member 25)
- Phgdh (phosphoglycerate dehydrogenase)
- C4bpb (complement component 4 binding protein, beta)
- Chac1 (ChaC glutathione-specific gamma-glutamylcyclotransferase 1)
- Gas6 (growth arrest specific 6)
- Col14a1 (collagen type XIV alpha 1 chain)
- Cxcl9 (C-X-C motif chemokine ligand 9)
- Slc25a48 (solute carrier family 25, member 48)
- Tubb1 (tubulin, beta 1 class VI)
- Epha7 (Eph receptor A7)
- Abcc8 (ATP binding cassette subfamily C member 8)
- Il7r (interleukin 7 receptor)
- Klrg1 (killer cell lectin like receptor G1)
- Foxa3 (forkhead box A3)
- Kiaa0040 (KIAA0040 ortholog)
- Foxa2 (forkhead box A2)
- Apoa4 (apolipoprotein A4)
- Lbp (lipopolysaccharide binding protein)
- S100a9 (S100 calcium binding protein A9)
- Kmt2e (lysine methyltransferase 2E)
- Plau (plasminogen activator, urokinase)
- C1qtnf1 (C1q and TNF related 1)
- Alas2 (5'-aminolevulinate synthase 2)
- Cdkn1a (cyclin-dependent kinase inhibitor 1A)
- Pik3c2g (phosphatidylinositol-4-phosphate 3-kinase, catalytic subunit type 2 gamma)
- Sdr42e1 (short chain dehydrogenase/reductase family 42E, member 1)
- Mcpt1 (mast cell protease 1)
- Slc2a1 (solute carrier family 2 member 1)
- Jun (Jun proto-oncogene, AP-1 transcription factor subunit)
- Rprm (reprimo, TP53 dependent G2 arrest mediator homolog)
- Nfkbiz (NFKB inhibitor zeta)
- Cadm1 (cell adhesion molecule 1)
- Ethe1 (ETHE1, persulfide dioxygenase)
- Stac3 (SH3 and cysteine rich domain 3)
- Hbb-b1 (hemoglobin, beta adult major chain)
- Trim65 (tripartite motif-containing 65)
- Bmf (Bcl2 modifying factor)
- Nrg1 (neuregulin 1)
- Trim36 (tripartite motif-containing 36)
- Proser1 (proline and serine rich 1)
- Elapor1 (endosome-lysosome associated apoptosis and autophagy regulator 1)
- Prxl2b (peroxiredoxin like 2B)
- Psmb10 (proteasome 20S subunit beta 10)
- Hdc (histidine decarboxylase)
- Cdc50b (cell division cycle 50 P4-ATPase accessory subunit B)
- Me3 (malic enzyme 3)
- Etv3 (ETS variant transcription factor 3)
- Nr1d1 (nuclear receptor subfamily 1, group D, member 1)
- Cish (cytokine inducible SH2-containing protein)
- Il7 (interleukin 7)
- Fgfr2 (fibroblast growth factor receptor 2)
- Cdc25b (cell division cycle 25B)
- Plscr1 (phospholipid scramblase 1)
- C2h4orf46 (similar to human chromosome 4 open reading frame 46)
- Tnfrsf9 (TNF receptor superfamily member 9)
- Ccl21 (C-C motif chemokine ligand 21)
- Sowahb (sosondowah ankyrin repeat domain family member B)
- Cry1 (cryptochrome circadian regulator 1)
- Gjd3 (gap junction protein, delta 3)

Gene list: 14d MLX
